# 5-Fluorouracil_CHP-212

Organism: Homo sapiens
Source: Harmonizome dataset Tahoe Therapeutics Tahoe 100M Perturbation Atlas
Set type: drug perturbation
Association: gene-drug perturbation associations by differential expression of gene following drug perturbation
Measurement: gene expression by RNA-seq

5-Fluorouracil perturbation in CHP-212 cell line (Tahoe Therapeutics)

Increased expression (100):
- DDX1 (DEAD-box helicase 1)
- AKAP12 (A-kinase anchoring protein 12)
- HSP90AB1 (heat shock protein 90 alpha family class B member 1)
- HELZ (helicase with zinc finger)
- FAM13A (family with sequence similarity 13 member A)
- DPH6 (diphthamine biosynthesis 6)
- ERRFI1 (ERBB receptor feedback inhibitor 1)
- PABPC1 (poly(A) binding protein cytoplasmic 1)
- MAP1B (microtubule associated protein 1B)
- MEF2A (myocyte enhancer factor 2A)
- REV3L (REV3 like, DNA directed polymerase zeta catalytic subunit)
- KMT2C (lysine methyltransferase 2C)
- STARD4 (StAR related lipid transfer domain containing 4)
- GOLGA4 (golgin A4)
- APP (amyloid beta precursor protein)
- NFAT5 (nuclear factor of activated T cells 5)
- LIMCH1 (LIM and calponin homology domains 1)
- PSME4 (proteasome activator subunit 4)
- ARIH1 (ariadne RBR E3 ubiquitin protein ligase 1)
- USP34 (ubiquitin specific peptidase 34)
- DSCAM (DS cell adhesion molecule)
- ZNF292 (zinc finger protein 292)
- RBPJ (recombination signal binding protein for immunoglobulin kappa J region)
- KDM6A (lysine demethylase 6A)
- NUFIP2 (nuclear FMR1 interacting protein 2)
- SPTBN1 (spectrin beta, non-erythrocytic 1)
- MXI1 (MAX interactor 1, dimerization protein)
- RNF145 (ring finger protein 145)
- BCLAF1 (BCL2 associated transcription factor 1)
- RPS4Y1 (ribosomal protein S4 Y-linked 1)
- ENO1 (enolase 1)
- UBC (ubiquitin C)
- SETD5 (SET domain containing 5)
- NFE2L1 (NFE2 like bZIP transcription factor 1)
- WAC (WW domain containing adaptor with coiled-coil)
- NEK7 (NIMA related kinase 7)
- SBNO1 (strawberry notch homolog 1)
- DYRK1A (dual specificity tyrosine phosphorylation regulated kinase 1A)
- DST (dystonin)
- ANLN (anillin, actin binding protein)
- RAB2A (RAB2A, member RAS oncogene family)
- YTHDC1 (YTH N6-methyladenosine RNA binding protein C1)
- SUMO2 (small ubiquitin like modifier 2)
- UBA6 (ubiquitin like modifier activating enzyme 6)
- UBA2 (ubiquitin like modifier activating enzyme 2)
- ASH1L (ASH1 like histone lysine methyltransferase)
- SSBP2 (single stranded DNA binding protein 2)
- BAZ2A (bromodomain adjacent to zinc finger domain 2A)
- ITPRID2 (ITPR interacting domain containing 2)
- INSIG2 (insulin induced gene 2)
- ANKRD17 (ankyrin repeat domain 17)
- GPBP1 (GC-rich promoter binding protein 1)
- SBF2 (SET binding factor 2)
- MED13 (mediator complex subunit 13)
- XPO1 (exportin 1)
- BIRC6 (baculoviral IAP repeat containing 6)
- COPA (coat protein complex I subunit alpha)
- ETNK1 (ethanolamine kinase 1)
- BBX (BBX high mobility group box domain containing)
- AKT3 (AKT serine/threonine kinase 3)
- RSL1D1 (ribosomal L1 domain containing 1)
- NCKAP1 (NCK associated protein 1)
- SRPK2 (SRSF protein kinase 2)
- PCM1 (pericentriolar material 1)
- PSD3 (pleckstrin and Sec7 domain containing 3)
- SUCO (SUN domain containing ossification factor)
- USP37 (ubiquitin specific peptidase 37)
- SPAG9 (sperm associated antigen 9)
- UBR2 (ubiquitin protein ligase E3 component n-recognin 2)
- SCAF11 (SR-related CTD associated factor 11)
- PHF3 (PHD finger protein 3)
- LAMC1 (laminin subunit gamma 1)
- TNRC6A (trinucleotide repeat containing adaptor 6A)
- G3BP2 (G3BP stress granule assembly factor 2)
- ARID4B (AT-rich interaction domain 4B)
- TNIP1 (TNFAIP3 interacting protein 1)
- NPM1 (nucleophosmin 1)
- MMAB (metabolism of cobalamin associated B)
- NAMPT (nicotinamide phosphoribosyltransferase)
- SOX9 (SRY-box transcription factor 9)
- TOP1 (DNA topoisomerase I)
- SERBP1 (SERPINE1 mRNA binding protein 1)
- SRP54 (signal recognition particle 54)
- FBXL20 (F-box and leucine rich repeat protein 20)
- PTK2 (protein tyrosine kinase 2)
- STRN3 (striatin 3)
- CENPF (centromere protein F)
- MON2 (MON2 regulator of endosome-to-Golgi trafficking)
- CAMK2D (calcium/calmodulin dependent protein kinase II delta)
- DGKH (diacylglycerol kinase eta)
- FNIP1 (folliculin interacting protein 1)
- OXSR1 (oxidative stress responsive kinase 1)
- ESYT2 (extended synaptotagmin 2)
- PIK3CA (phosphatidylinositol-4,5-bisphosphate 3-kinase catalytic subunit alpha)
- SPARC (secreted protein acidic and cysteine rich)
- NOB1 (NIN1 (RPN12) binding protein 1 homolog)
- SMARCC1 (SWI/SNF related BAF chromatin remodeling complex subunit C1)
- TNRC6B (trinucleotide repeat containing adaptor 6B)
- LIMS1 (LIM zinc finger domain containing 1)
- PPM1D (protein phosphatase, Mg2+/Mn2+ dependent 1D)

Decreased expression (100):
- IGF2 (insulin like growth factor 2)
- LSAMP (limbic system associated membrane protein)
- NALF1 (NALCN channel auxiliary factor 1)
- RPL23 (ribosomal protein L23)
- RPL38 (ribosomal protein L38)
- RPL35A (ribosomal protein L35a)
- COL1A1 (collagen type I alpha 1 chain)
- ACTG1 (actin gamma 1)
- RPLP1 (ribosomal protein lateral stalk subunit P1)
- PTPRD (protein tyrosine phosphatase receptor type D)
- VCL (vinculin)
- RBMS3 (RNA binding motif single stranded interacting protein 3)
- THSD4 (thrombospondin type 1 domain containing 4)
- SMYD3 (SET and MYND domain containing 3)
- PTMA (prothymosin alpha)
- TLE4 (TLE family member 4, transcriptional corepressor)
- LRFN5 (leucine rich repeat and fibronectin type III domain containing 5)
- HNRNPA2B1 (heterogeneous nuclear ribonucleoprotein A2/B1)
- RPL34 (ribosomal protein L34)
- RAD51B (RAD51 paralog B)
- TRIB2 (tribbles pseudokinase 2)
- TMSB10 (thymosin beta 10)
- SLIT2 (slit guidance ligand 2)
- MBD5 (methyl-CpG binding domain protein 5)
- HSPA5 (heat shock protein family A (Hsp70) member 5)
- RPS24 (ribosomal protein S24)
- RPL37A (ribosomal protein L37a)
- EIF1 (eukaryotic translation initiation factor 1)
- RPL27 (ribosomal protein L27)
- HNRNPH1 (heterogeneous nuclear ribonucleoprotein H1)
- RPS6 (ribosomal protein S6)
- SYT1 (synaptotagmin 1)
- RPS12 (ribosomal protein S12)
- ZSWIM6 (zinc finger SWIM-type containing 6)
- GAPDH (glyceraldehyde-3-phosphate dehydrogenase)
- TRIO (trio Rho guanine nucleotide exchange factor)
- RPL19 (ribosomal protein L19)
- UNC5C (unc-5 netrin receptor C)
- PDZRN3 (PDZ domain containing ring finger 3)
- RNF213 (ring finger protein 213)
- FMN1 (formin 1)
- RPL9 (ribosomal protein L9)
- ZNF804A (zinc finger protein 804A)
- DNAH14 (dynein axonemal heavy chain 14)
- RPS27 (ribosomal protein S27)
- EXT1 (exostosin glycosyltransferase 1)
- ATXN1 (ataxin 1)
- RPS19 (ribosomal protein S19)
- TCF12 (transcription factor 12)
- CADM2 (cell adhesion molecule 2)
- CDH10 (cadherin 10)
- RPS13 (ribosomal protein S13)
- TPM1 (tropomyosin 1)
- RPL32 (ribosomal protein L32)
- CACNA2D1 (calcium voltage-gated channel auxiliary subunit alpha2delta 1)
- TPT1 (tumor protein, translationally-controlled 1)
- S100A9 (S100 calcium binding protein A9)
- TBX2 (T-box transcription factor 2)
- NREP (neuronal regeneration related protein)
- DCBLD2 (discoidin, CUB and LCCL domain containing 2)
- DDX5 (DEAD-box helicase 5)
- RPL7 (ribosomal protein L7)
- RIGI (RNA sensor RIG-I)
- COL4A6 (collagen type IV alpha 6 chain)
- MX2 (MX dynamin like GTPase 2)
- RNF150 (ring finger protein 150)
- NPAS2 (neuronal PAS domain protein 2)
- GSE1 (Gse1 coiled-coil protein)
- RPL28 (ribosomal protein L28)
- RPS3 (ribosomal protein S3)
- MED13L (mediator complex subunit 13L)
- MAN1A1 (mannosidase alpha class 1A member 1)
- NACA (nascent polypeptide associated complex subunit alpha)
- VIM (vimentin)
- MDGA2 (MAM domain containing glycosylphosphatidylinositol anchor 2)
- ST6GALNAC3 (ST6 N-acetylgalactosaminide alpha-2,6-sialyltransferase 3)
- PRRC2C (proline rich coiled-coil 2C)
- KLF6 (KLF transcription factor 6)
- FERMT2 (FERM domain containing kindlin 2)
- NME2 (NME/NM23 nucleoside diphosphate kinase 2)
- ADGRB3 (adhesion G protein-coupled receptor B3)
- SEPTIN9 (septin 9)
- WSB1 (WD repeat and SOCS box containing 1)
- MACF1 (microtubule actin crosslinking factor 1)
- UBAP2 (ubiquitin associated protein 2)
- GATA3 (GATA binding protein 3)
- RPL36 (ribosomal protein L36)
- PABPN1 (poly(A) binding protein nuclear 1)
- RPL31 (ribosomal protein L31)
- KLHL13 (kelch like family member 13)
- LOC112694756 (uncharaterized LOC112694756)
- ANKHD1 (ankyrin repeat and KH domain containing 1)
- PKM (pyruvate kinase M1/2)
- FRMD4A (FERM domain containing 4A)
- SOX4 (SRY-box transcription factor 4)
- EGR1 (early growth response 1)
- LINGO2 (leucine rich repeat and Ig domain containing 2)
- ACTN1 (actinin alpha 1)
- IGFBP3 (insulin like growth factor binding protein 3)
- GNAS (GNAS complex locus)
